Gene list: CRCGN017_MCF10A.TP53.M_24H:L14
Species: Homo sapiens
Database: Harmonizome dataset Carcinogenome Chemical Perturbation Carcinogenicity Signatures
Description: 2-nitropropane 32.93 um perturbation at 24 h in MCF10A.TP53.M (Carcinogenome)
Set type: small molecule perturbation
Association: gene-small molecule perturbation associations by differential expression of gene following small molecule perturbation
Measurement: gene expression by L1000 assay

Increased expression (18):
- SLC37A4 (solute carrier family 37 member 4)
- ANO10 (anoctamin 10)
- CCDC92 (coiled-coil domain containing 92)
- AGR2 (anterior gradient 2, protein disulphide isomerase family member)
- TATDN2 (TatD DNase domain containing 2)
- XPC (XPC complex subunit, DNA damage recognition and repair factor)
- CXCR4 (C-X-C motif chemokine receptor 4)
- STK10 (serine/threonine kinase 10)
- RELB (RELB proto-oncogene, NF-kB subunit)
- EMC3 (ER membrane protein complex subunit 3)
- CAPN7 (calpain 7)
- SEC13 (SEC13 homolog, nuclear pore and COPII component)
- IRAK4 (interleukin 1 receptor associated kinase 4)
- TIMM17B (translocase of inner mitochondrial membrane 17B)
- SLC41A3 (solute carrier family 41 member 3)
- SETD5 (SET domain containing 5)
- DYNLT1 (dynein light chain Tctex-type 1)
- GLB1 (galactosidase beta 1)

Decreased expression (16):
- MSMO1 (methylsterol monooxygenase 1)
- GOLT1B (golgi transport 1B)
- SLC35F2 (solute carrier family 35 member F2)
- CCNB1 (cyclin B1)
- CTNND1 (catenin delta 1)
- PGAM4 (phosphoglycerate mutase family member 4)
- HMGCS1 (3-hydroxy-3-methylglutaryl-CoA synthase 1)
- HIF1A (hypoxia inducible factor 1 subunit alpha)
- G3BP1 (G3BP stress granule assembly factor 1)
- LSM5 (LSM5 homolog, U6 small nuclear RNA and mRNA degradation associated)
- CYP11A1 (cytochrome P450 family 11 subfamily A member 1)
- PARG (poly(ADP-ribose) glycohydrolase)
- GATA6 (GATA binding protein 6)
- LTC4S (leukotriene C4 synthase)
- PCDH8 (protocadherin 8)
- NR2E1 (nuclear receptor subfamily 2 group E member 1)
